Set: LJP005 MDAMB231 24H-torin-2-0.37
Species: Homo sapiens
Database: Enrichr library LINCS L1000 Chem Pert
Set type: genes differentially expressed after treatment with a drug or compound
Resource: https://clue.io/

Up-regulated or higher (33):
- ABCC3 (ATP binding cassette subfamily C member 3)
- ANXA4 (annexin A4)
- CCL18 (C-C motif chemokine ligand 18)
- CDK5RAP3 (CDK5 regulatory subunit associated protein 3)
- CDKN1C (cyclin dependent kinase inhibitor 1C)
- CLDN10 (claudin 10)
- COL18A1 (collagen type XVIII alpha 1 chain)
- DEPTOR (DEP domain containing MTOR interacting protein)
- FOXO4 (forkhead box O4)
- GBP2 (guanylate binding protein 2)
- GCNT3 (glucosaminyl (N-acetyl) transferase 3, mucin type)
- GPR137B (G protein-coupled receptor 137B)
- GPRC5B (G protein-coupled receptor class C group 5 member B)
- ICAM1 (intercellular adhesion molecule 1)
- ITGAV (integrin subunit alpha V)
- KDELR3 (KDEL endoplasmic reticulum protein retention receptor 3)
- MAFB (MAF bZIP transcription factor B)
- MLPH (melanophilin)
- ORAI3 (ORAI calcium release-activated calcium modulator 3)
- PIK3IP1 (phosphoinositide-3-kinase interacting protein 1)
- RASGRP1 (RAS guanyl releasing protein 1)
- SERPINB1 (serpin family B member 1)
- SLC16A6 (solute carrier family 16 member 6)
- SLC67A1 (solute carrier family 67 member 1)
- SQSTM1 (sequestosome 1)
- SULT1C2 (sulfotransferase family 1C member 2)
- TBX2 (T-box transcription factor 2)
- TFPI (tissue factor pathway inhibitor)
- TPP1 (tripeptidyl peptidase 1)
- VAT1 (vesicle amine transport 1)
- VNN1 (vanin 1)
- WASHC4 (WASH complex subunit 4)
- WIPI1 (WD repeat domain, phosphoinositide interacting 1)

Down-regulated or lower (60):
ASF1B, ATAD2, AURKB, BARD1, BIRC5, BNIP3, CA2, CCNA2, CCND2, CCNE2, CCNF, CDC20, CDC42, CDCA8, CDK1, CDKN3, CENPU, CKS2, CNN3, CTPS1, DLGAP5, DTL, FABP5, FADS2, FEN1,
FGFBP1, GINS1, GTSE1, H2AX, HELLS, IL13RA2, MCM2, MCM3, MCM5, MELK, MMP9, MX1, MYBL1, MYCBP, NCAPG2, NIBAN1, NUSAP1, PARP2, PCLAF, PCNA, POLE2, PRC1, RANBP1, RBP1, REEP1,
RFC2, RRM2, S100A8, SFRP1, SUV39H1, TACC3, TRIP13, TUBB4B, TUBG1, UBE2S
